Organism: Homo sapiens
Source: Harmonizome dataset CM4AI KOLF21J CRISPRi Gene Perturbation Atlas
Set type: gene perturbation
Association: gene-gene perturbation associations by differential expression of gene A following perturbation of gene B
Measurement: gene expression by RNA-seq

Increased expression (213):
ABHD1, NLRC3, WFDC13, ASIC4, CIMIP2B, GPR83, FLI1, CAV2, DYNAP, RSPO1, FETUB, TMEM179, LYVE1, TGM1, GREM1, OSTN, PRELP, OTOF, VN1R2, RNASE1, PCDHGA11, SLC26A9, OXTR, TMC2, PSORS1C2,
HCRTR1, GJA5, CCDC116, FOLR1, NME5, GLYAT, CDH7, PCDHB1, SLC28A3, PGAM4, UGT1A8, AADACL4, S100A2, KCNE1, UMODL1, IFITM5, FAM216B, PCDH8, ADAMTSL5, OR52E8, PECAM1, ALPK2, GPR22, ASPA, SSTR3,
HSD3B1, OR2J3, MTTP, NPIPA8, NXPE1, ABCA8, ATP6V1G3, LTB, PRG3, GDF7, TAS1R1, FAM131C, PGA5, DYNLRB2, ADRB1, SMLR1, SPMIP10, CATSPERZ, BNIP5, PLAAT2, CCN6, SPATS1, HAO2, KRT83, RBM46,
MS4A13, VIT, PCDHB11, TM6SF2, RS1, HR, CD300E, ZNF99, SLC22A11, MAG, FCGR2A, OR51B6, CASP14, S100P, MYOC, OR2L2, TLR8, NHLRC4, HAPLN2, OR51B2, SLC22A16, C16orf78, KCNV1, LY96, POTEF,
CHRM1, B4GALNT2, KLHL6, GPBAR1, NR5A1, PRAP1, CTSF, CIB3, IBSP, CLCNKA, C10orf90, CHRNA1, ZFP62, OLFML1, CDH19, HCRT, CCDC27, MRLN, ARHGAP20, RSPH10B, ALOXE3, VWA3A, ANKRD62, KISS1, FAM135B,
ZNF843, SIRPD, IFNK, ADRA1B, NPC1L1, CD22, OR6B1, KIAA1755, PITX2, BTG4, LRRN4, PSORS1C1, MGP, NWD1, GPR179, GALNT5, ANGPTL6, BMP3, HMX3, CDC14C, RGS8, HES2, TDO2, MYLK2, GBX1,
CFP, LLGL1, FAM86B2, SIL1, HCST, EIF2S2, H2AC13, PSMA6, RPL36AL, PLEKHA5, DHX40, HHLA1, BCCIP, ACP2, SLC24A5, VPS26A, PDE6G, GOPC, MANBA, KCNK15, DLD, CSP2, CYP26A1, PDE6C, NCOA5,
RPS18, FLNB, SBNO2, DACH1, PARD3, CLSTN3, CEBPZOS, HMOX2, ELN, NABP2, NUTM2E, DCAF4L1, F10, RASD1, LSMEM1, IPPK, TSSK6, TMEM184A, TERB1, ZNF641, TMEM92, ATF4, PLEKHG1, RABL6, METTL2B,
TMEM184B, SLC25A14, NFATC1, DYRK3, ZBED8, TUBGCP2, PELP1, CHUK, ZNF674, ASMT, LPAR6, PARK7, ITGB1

Decreased expression (124):
H2BC7, DEUP1, LCAT, SMPDL3A, ILDR2, MCOLN3, GSTM2, TJP3, RUNX3, ALLC, NGB, OR52E5, FMO1, ZMYND15, TMEM45B, XKR3, CLIP4, ASCL2, EBI3, CACNG1, KCNE4, CD160, SLC16A11, TSHZ1, TNFRSF19,
CA7, SCIN, GBP6, ITGAM, CD200R1, PHOX2A, SIGLEC15, PRTN3, CCNI2, SERPINB8, GREP1, TTC29, ART4, FCRLB, CD53, ARHGAP27, NPPA, ELFN2, SOWAHD, TMEM139, TMEM214, POLR3C, XKR9, GNRH1, WSB2,
ADAMTS13, MAMDC2, P2RX5, CPN1, CAPN2, MYH11, FAM234B, CACNA1E, YJU2B, CCDC33, GABPB2, SRSF8, LRRK1, ZSWIM4, DCTPP1, GNAL, PADI2, TAOK1, AVEN, ZNF222, H2BC26, GIGYF2, PSPN, TMSB15C, ATAD3C,
INVS, RIMS4, NAA35, SLC30A5, HAUS8, CENPS, ZFYVE27, ANG, DCLRE1A, NFYA, MED15, MGA, MKI67, C1QTNF6, CDKN2D, C4orf51, FSTL4, MAOB, COL17A1, TBC1D22A, RPTOR, P4HA1, ZNF502, MAP3K1, STARD3,
ARHGAP39, POLR1H, PIP5KL1, PCDH17, TBC1D8B, CACNG2, DMAC1, NUDT12, ADAM23, GORASP1, SVIL, TIPE1, ANO7, MFAP3L, DLAT, ARIH1, ABHD5, TGFBR2, ACBD3, DNAJB9, CLGN, OLFM2, IGF1R, MLLT6

Gene list: RGS11
regulator of G-protein signaling 11. The protein encoded by this gene belongs to the RGS (regulator of G protein signaling) family. Members of the RGS family act as GTPase-activating proteins on the alpha subunits of heterotrimeric, signal-transducing G proteins. This protein inhibits signal transduction by increasing the GTPase activity of G protein alpha subunits, thereby driving them into their inactive GDP-bound form. Alternative splicing occurs at this locus and four transcript variants encoding distinct isoforms have been identified. [provided by RefSeq, Nov 2013] (NCBI Entrez Gene Database, 8786)
